Organism: Homo sapiens
Source: Enrichr library LINCS L1000 Chem Pert
Set type: genes differentially expressed after treatment with a drug or compound
Resource: https://clue.io/

Up-regulated or higher (21):
ADCY2, ADH5, AP1S1, APOE, C2CD5, CALCRL, CBFA2T2, CCR9, CHAC1, DICER1, DLGAP4, DNMT3L, DSG2, GGCX, HSP90B1, NAXD, NEU2, NOTCH1, NRP2, PTK2B, RTN3

Down-regulated or lower (15):
- ACSBG1 (acyl-CoA synthetase bubblegum family member 1)
- AHNAK (AHNAK nucleoprotein)
- AP1M2 (adaptor related protein complex 1 subunit mu 2)
- CAPRIN1 (cell cycle associated protein 1)
- CENPS (centromere protein S)
- CREB3L1 (cAMP responsive element binding protein 3 like 1)
- DDX3X (DEAD-box helicase 3 X-linked)
- DENR (density regulated re-initiation and release factor)
- DUSP3 (dual specificity phosphatase 3)
- EIF4EBP1 (eukaryotic translation initiation factor 4E binding protein 1)
- HNRNPH2 (heterogeneous nuclear ribonucleoprotein H2)
- MAPKAPK2 (MAPK activated protein kinase 2)
- SCP2 (sterol carrier protein 2)
- SEC61A2 (SEC61 translocon subunit alpha 2)
- SNTB2 (syntrophin beta 2)

Gene list: CPC013 PC3 6H-BRD-K61175124-10.0
